CPC005 VCAP 24H-penicillic acid-10.0
Homo sapiens, Enrichr library LINCS L1000 Chem Pert

Set type: genes differentially expressed after treatment with a drug or compound
Resource: https://clue.io/

Up-regulated or higher (25):
ANKRD12, BMP3, BNC2, CA12, CANT1, CASKIN2, CD81, CLN3, EP300, HBB, IL22RA1, KIF17, L1CAM, LIMCH1, LOX, LOXL1, MYLK, NEU2, NQO2, NRF1, POLD4, PROM1, RETREG2, SYNGR3, TCF12

Down-regulated or lower (11):
AOX1, CALM1, CASP7, CCNH, LSR, MYC, PIK3C2B, ZNF821, ZNF83, ZNF862, ZNF91
